CPC006 MCF7 6H-tg101348-11.1
Homo sapiens, Enrichr library LINCS L1000 Chem Pert

Set type: genes differentially expressed after treatment with a drug or compound
Resource: https://clue.io/

Up-regulated or higher (111):
- APOE (apolipoprotein E)
- ASS1 (argininosuccinate synthase 1)
- FAM182B (family with sequence similarity 182 member B)
- GTF2H3 (general transcription factor IIH subunit 3)
- BCL7C (BAF chromatin remodeling complex subunit BCL7C)
- DAPK1 (death associated protein kinase 1)
- ATP6V0A2 (ATPase H+ transporting V0 subunit a2)
- DYRK2 (dual specificity tyrosine phosphorylation regulated kinase 2)
- CALCRL (calcitonin receptor like receptor)
- AKR1C2 (aldo-keto reductase family 1 member C2)
- ATN1 (atrophin 1)
- UCP3 (uncoupling protein 3)
- ANKRA2 (ankyrin repeat family A member 2)
- PROM1 (prominin 1)
- ALPG (alkaline phosphatase, germ cell)
- RAB3GAP2 (RAB3 GTPase activating non-catalytic protein subunit 2)
- CFH (complement factor H)
- BIRC2 (baculoviral IAP repeat containing 2)
- CD47 (CD47 molecule)
- PAGR1 (PAXIP1 associated glutamate rich protein 1)
- TBC1D1 (TBC1 domain family member 1)
- DENND5B (DENN domain containing 5B)
- BAP1 (BRCA1 associated deubiquitinase 1)
- H2AX (H2A.X variant histone)
- EIF2B3 (eukaryotic translation initiation factor 2B subunit gamma)
- FOSL2 (FOS like 2, AP-1 transcription factor subunit)
- NTRK2 (neurotrophic receptor tyrosine kinase 2)
- CNPPD1 (cyclin Pas1/PHO80 domain containing 1)
- MAPKBP1 (mitogen-activated protein kinase binding protein 1)
- TAF4 (TATA-box binding protein associated factor 4)
- IMPG1 (interphotoreceptor matrix proteoglycan 1)
- DCPH1 (damage control phosphatase 1)
- PRPF18 (pre-mRNA processing factor 18)
- TCP11L1 (t-complex 11 like 1)
- GOLGA1 (golgin A1)
- FBXL8 (F-box and leucine rich repeat protein 8)
- ENSA (endosulfine alpha)
- APBB2 (amyloid beta precursor protein binding family B member 2)
- RHOV (ras homolog family member V)
- GHR (growth hormone receptor)
- ELP4 (elongator acetyltransferase complex subunit 4)
- JUN (Jun proto-oncogene, AP-1 transcription factor subunit)
- GUSBP11 (GUSB pseudogene 11)
- QPCT (glutaminyl-peptide cyclotransferase)
- RAD50 (RAD50 double strand break repair protein)
- GRID2 (glutamate ionotropic receptor delta type subunit 2)
- ITCH (itchy E3 ubiquitin protein ligase)
- NEU2 (neuraminidase 2)
- CLU (clusterin)
- CTC1 (CST telomere replication complex component 1)
- SZRD1 (SUZ RNA binding domain containing 1)
- ZXDC (ZXD family zinc finger C)
- WASHC3 (WASH complex subunit 3)
- PNP (purine nucleoside phosphorylase)
- SYNRG (synergin gamma)
- BCKDHB (branched chain keto acid dehydrogenase E1 subunit beta)
- AP1S1 (adaptor related protein complex 1 subunit sigma 1)
- COPS8 (COP9 signalosome subunit 8)
- TLCD3A (TLC domain containing 3A)
- TBX2 (T-box transcription factor 2)
- EPOR (erythropoietin receptor)
- DHRS12 (dehydrogenase/reductase 12)
- ITGA4 (integrin subunit alpha 4)
- BAX (BCL2 associated X, apoptosis regulator)
- VWA7 (von Willebrand factor A domain containing 7)
- NOP14-AS1 (NOP14 antisense RNA 1)
- DDX28 (DEAD-box helicase 28)
- EI24 (EI24 autophagy associated transmembrane protein)
- FRS2 (fibroblast growth factor receptor substrate 2)
- HIGD1B (HIG1 hypoxia inducible domain family member 1B)
- DKK3 (dickkopf Wnt signaling pathway inhibitor 3)
- NOTCH1 (notch receptor 1)
- AMDHD2 (amidohydrolase domain containing 2)
- CAPN10 (calpain 10)
- ETV2 (ETS variant transcription factor 2)
- PKP3 (plakophilin 3)
- CMTM6 (CKLF like MARVEL transmembrane domain containing 6)
- IFNW1 (interferon omega 1)
- RSU1 (Ras suppressor protein 1)
- KIR3DL1 (killer cell immunoglobulin like receptor, three Ig domains and long cytoplasmic tail 1)
- DDB2 (damage specific DNA binding protein 2)
- TAF1A (TATA-box binding protein associated factor, RNA polymerase I subunit A)
- CLEC10A (C-type lectin domain containing 10A)
- ZWINT (ZW10 interacting kinetochore protein)
- KIF22 (kinesin family member 22)
- CRISP1 (cysteine rich secretory protein 1)
- ZWILCH (zwilch kinetochore protein)
- KCTD7 (potassium channel tetramerization domain containing 7)
- PTGES (prostaglandin E synthase)
- HSPA1L (heat shock protein family A (Hsp70) member 1 like)
- ZXDB (zinc finger X-linked duplicated B)
- C2CD2L (C2CD2 like)
- KRIT1 (KRIT1 ankyrin repeat containing)
- ENDOU (endonuclease, poly(U) specific)
- LIN7A (lin-7 cell polarity scaffold A)
- BBIP1 (BBSome interacting protein 1)
- DPM2 (dolichyl-phosphate mannosyltransferase subunit 2, regulatory)
- IFNGR1 (interferon gamma receptor 1)
- ADCYAP1 (adenylate cyclase activating polypeptide 1)
- ASCL1 (achaete-scute family bHLH transcription factor 1)
- AURKA (aurora kinase A)
- HNRNPA3 (heterogeneous nuclear ribonucleoprotein A3)
- GUSB (glucuronidase beta)
- ALG12 (ALG12 alpha-1,6-mannosyltransferase)
- ADSL (adenylosuccinate lyase)
- AAK1 (AP2 associated kinase 1)
- CCND2 (cyclin D2)
- HAB1
- TGM2 (transglutaminase 2)
- LTBP4 (latent transforming growth factor beta binding protein 4)
- APPBP2 (amyloid beta precursor protein binding protein 2)

Down-regulated or lower (86):
- USP14 (ubiquitin specific peptidase 14)
- FKBP4 (FKBP prolyl isomerase 4)
- CALM1 (calmodulin 1)
- BCL6 (BCL6 transcription repressor)
- ERAP1 (endoplasmic reticulum aminopeptidase 1)
- MYO10 (myosin X)
- FTCD (formimidoyltransferase cyclodeaminase)
- CLIC3 (CLIC family member 3)
- JMJD6 (jumonji domain containing 6, arginine demethylase and lysine hydroxylase)
- GPX7 (glutathione peroxidase 7)
- TSR3 (TSR3 ribosome maturation factor)
- GAD1 (glutamate decarboxylase 1)
- H3C11 (H3 clustered histone 11)
- AMMECR1 (AMMECR nuclear protein 1)
- TIAM1 (TIAM Rac1 associated GEF 1)
- DMAC2L (distal membrane arm assembly component 2 like)
- KLHL21 (kelch like family member 21)
- FDFT1 (farnesyl-diphosphate farnesyltransferase 1)
- PRR15L (proline rich 15 like)
- SESN1 (sestrin 1)
- BGN (biglycan)
- FAM13A (family with sequence similarity 13 member A)
- AGAP2 (ArfGAP with GTPase domain, ankyrin repeat and PH domain 2)
- POLD4 (DNA polymerase delta 4, accessory subunit)
- CRISP3 (cysteine rich secretory protein 3)
- CDC42EP2 (CDC42 effector protein 2)
- AOAH (acyloxyacyl hydrolase)
- MROH9 (maestro heat like repeat family member 9)
- GATA3 (GATA binding protein 3)
- CLN3 (CLN3 lysosomal/endosomal transmembrane protein, battenin)
- AHSA1 (activator of HSP90 ATPase activity 1)
- ADGRE3 (adhesion G protein-coupled receptor E3)
- MTCL1 (microtubule crosslinking factor 1)
- AMIGO2 (adhesion molecule with Ig like domain 2)
- CFLAR (CASP8 and FADD like apoptosis regulator)
- ATP6V1D (ATPase H+ transporting V1 subunit D)
- CD81 (CD81 molecule)
- LRP10 (LDL receptor related protein 10)
- HLA-DMA (major histocompatibility complex, class II, DM alpha)
- CAPNS1 (calpain small subunit 1)
- RAC2 (Rac family small GTPase 2)
- TRAPPC6A (trafficking protein particle complex subunit 6A)
- CAPZB (capping actin protein of muscle Z-line subunit beta)
- BNC2 (basonuclin zinc finger protein 2)
- TMCO1 (transmembrane and coiled-coil domains 1)
- GPR161 (G protein-coupled receptor 161)
- TCERG1 (transcription elongation regulator 1)
- RPL39L (ribosomal protein L39 like)
- B3GALT1 (beta-1,3-galactosyltransferase 1)
- LPGAT1 (lysophosphatidylglycerol acyltransferase 1)
- AKT3 (AKT serine/threonine kinase 3)
- ATP5MG (ATP synthase membrane subunit g)
- CRBN (cereblon)
- NRAS (NRAS proto-oncogene, GTPase)
- PLA2G15 (phospholipase A2 group XV)
- NR3C1 (nuclear receptor subfamily 3 group C member 1)
- TSPAN3 (tetraspanin 3)
- PTK2B (protein tyrosine kinase 2 beta)
- PCM1 (pericentriolar material 1)
- COPB2 (coat protein complex I subunit beta 2)
- KRT8P12 (keratin 8 pseudogene 12)
- CMAS (cytidine monophosphate N-acetylneuraminic acid synthetase)
- GNPAT (glyceronephosphate O-acyltransferase)
- CNDP2 (carnosine dipeptidase 2)
- ARHGAP32 (Rho GTPase activating protein 32)
- CMKLR1 (chemerin chemokine-like receptor 1)
- BABAM2 (BRISC and BRCA1 A complex member 2)
- AOX1 (aldehyde oxidase 1)
- ARHGAP25 (Rho GTPase activating protein 25)
- RALA (RAS like proto-oncogene A)
- GIP (gastric inhibitory polypeptide)
- CISD1 (CDGSH iron sulfur domain 1)
- CASP3 (caspase 3)
- CNN3 (calponin 3)
- NSD2 (nuclear receptor binding SET domain protein 2)
- SGF29 (SAGA complex associated factor 29)
- DENR (density regulated re-initiation and release factor)
- DSCC1 (DNA replication and sister chromatid cohesion 1)
- CYP1A1 (cytochrome P450 family 1 subfamily A member 1)
- ARSL (arylsulfatase L)
- ACHE (acetylcholinesterase (Yt blood group))
- DUSP1 (dual specificity phosphatase 1)
- ASB4 (ankyrin repeat and SOCS box containing 4)
- NUSAP1 (nucleolar and spindle associated protein 1)
- CAPRIN1 (cell cycle associated protein 1)
- POP4 (POP4 ribonuclease P/MRP subunit)
